Set: Cysteamine (hydrochloride)_Panc 03.27
Species: Homo sapiens
Database: Harmonizome dataset Tahoe Therapeutics Tahoe 100M Perturbation Atlas
Description: Cysteamine (hydrochloride) perturbation in Panc 03.27 cell line (Tahoe Therapeutics)
Set type: drug perturbation
Association: gene-drug perturbation associations by differential expression of gene following drug perturbation
Measurement: gene expression by RNA-seq

Increased expression (100):
ITGA2, LAMB3, TPT1, ACTG1, EGR1, MT2A, MUC4, LAMC2, DCBLD2, SMAD3, TGM2, HSP90AA1, CD44, IMMP2L, PCLO, RNF213, MAML2, RPS12, SEPTIN9, MACF1, TJP1, ABTB2, RPS13, IFI27, EGFR,
BCL2L1, RAD51B, RPL37A, ETS1, PARP14, ITGA3, LPP, RPL9, MUC16, SAMD4A, LAMA4, HDAC9, RPS6, VCL, BCAR3, VMP1, AGAP1, RPS29, OSMR, POTEF, ADAMTS9, NAV2, GBE1, SMYD3, ZBTB20,
CD59, INHBA, CDCP1, RPL37, AFDN, G0S2, BACE2, IL1RAP, RPL27, RPS19, TXNIP, MYO5B, MYH9, ANKRD12, INPP4B, RASAL2, THSD4, SLC35F3, MELTF, HIVEP2, STAT1, N4BP2L2, ASPH, PRELID2, FHIT,
RPLP2, RPS8, HLA-B, C3, SHB, RPL28, ANO6, PLSCR1, PLAT, MX1, AREG, ATXN1, RPL13A, RUNX1, MPRIP, DOCK1, ETV6, SIPA1L1, RPL23, PPARD, ACTN4, DIAPH1, FLNB, EXT1, ANXA11

Decreased expression (100):
- PTMA (prothymosin alpha)
- HSPA5 (heat shock protein family A (Hsp70) member 5)
- KRT17 (keratin 17)
- TSC22D2 (TSC22 domain family member 2)
- ANXA2 (annexin A2)
- TMSB10 (thymosin beta 10)
- EPS8 (EGFR pathway substrate 8, signaling adaptor)
- ANLN (anillin, actin binding protein)
- CANX (calnexin)
- TMEM123 (transmembrane protein 123)
- KDM3A (lysine demethylase 3A)
- HSP90B1 (heat shock protein 90 beta family member 1)
- RLF (RLF zinc finger)
- TOP2A (DNA topoisomerase II alpha)
- FUT8 (fucosyltransferase 8)
- GAPDH (glyceraldehyde-3-phosphate dehydrogenase)
- DDIT4 (DNA damage inducible transcript 4)
- CALR (calreticulin)
- OGA (O-GlcNAcase)
- LOC102724023 (glutamine amidotransferase class 1 domain containing 3B)
- SPAG9 (sperm associated antigen 9)
- IGFBP3 (insulin like growth factor binding protein 3)
- TMSB4X (thymosin beta 4 X-linked)
- ECT2 (epithelial cell transforming 2)
- FXR1 (FMR1 autosomal homolog 1)
- RAD21 (RAD21 cohesin complex component)
- NPEPPS (aminopeptidase puromycin sensitive)
- ZNF207 (zinc finger protein 207)
- USP3 (ubiquitin specific peptidase 3)
- DYRK1A (dual specificity tyrosine phosphorylation regulated kinase 1A)
- ERO1A (endoplasmic reticulum oxidoreductase 1 alpha)
- HNRNPU (heterogeneous nuclear ribonucleoprotein U)
- ARID4B (AT-rich interaction domain 4B)
- BHLHE40 (basic helix-loop-helix family member e40)
- CAV1 (caveolin 1)
- LDHA (lactate dehydrogenase A)
- UGCG (UDP-glucose ceramide glucosyltransferase)
- PABPC1 (poly(A) binding protein cytoplasmic 1)
- RBM39 (RNA binding motif protein 39)
- CALM2 (calmodulin 2)
- MARCHF6 (membrane associated ring-CH-type finger 6)
- ARL6IP1 (ARL6 interacting reticulophagy regulator 1)
- PPP2R2A (protein phosphatase 2 regulatory subunit Balpha)
- WSB1 (WD repeat and SOCS box containing 1)
- HMGB2 (high mobility group box 2)
- CD2AP (CD2 associated protein)
- WDR45B (WD repeat domain 45B)
- XPO1 (exportin 1)
- RAB1A (RAB1A, member RAS oncogene family)
- CENPF (centromere protein F)
- WAC (WW domain containing adaptor with coiled-coil)
- RAB6A (RAB6A, member RAS oncogene family)
- ARF1 (ARF GTPase 1)
- ZDHHC20 (zDHHC palmitoyltransferase 20)
- RBPJ (recombination signal binding protein for immunoglobulin kappa J region)
- RIOK3 (RIO kinase 3)
- HBP1 (HMG-box transcription factor 1)
- TAF1D (TATA-box binding protein associated factor, RNA polymerase I subunit D)
- SMC4 (structural maintenance of chromosomes 4)
- COXFA4L3 (cytochrome c oxidase associated subunit FA4L3)
- CLIP4 (CAP-Gly domain containing linker protein family member 4)
- ATF3 (activating transcription factor 3)
- KMT2E (lysine methyltransferase 2E (inactive))
- HIF1A (hypoxia inducible factor 1 subunit alpha)
- PARD3 (par-3 family cell polarity regulator)
- MATR3 (matrin 3)
- ERRFI1 (ERBB receptor feedback inhibitor 1)
- LGALS3 (galectin 3)
- MYO6 (myosin VI)
- NAMPT (nicotinamide phosphoribosyltransferase)
- GNAS (GNAS complex locus)
- TLK2 (tousled like kinase 2)
- OSBPL3 (oxysterol binding protein like 3)
- CKAP5 (cytoskeleton associated protein 5)
- COPA (coat protein complex I subunit alpha)
- TOP1 (DNA topoisomerase I)
- TBL1XR1 (TBL1X/Y related 1)
- ANXA1 (annexin A1)
- LRRC1 (leucine rich repeat containing 1)
- PIAS1 (protein inhibitor of activated STAT 1)
- DLG1 (discs large MAGUK scaffold protein 1)
- COPB2 (coat protein complex I subunit beta 2)
- BIRC3 (baculoviral IAP repeat containing 3)
- SETD5 (SET domain containing 5)
- HLA-E (major histocompatibility complex, class I, E)
- S100A6 (S100 calcium binding protein A6)
- PJA2 (praja ring finger ubiquitin ligase 2)
- P4HA1 (prolyl 4-hydroxylase subunit alpha 1)
- RAB2A (RAB2A, member RAS oncogene family)
- MORF4L2 (mortality factor 4 like 2)
- ATP11B (ATPase phospholipid transporting 11B (putative))
- RYBP (RING1 and YY1 binding protein)
- IGF2BP2 (insulin like growth factor 2 mRNA binding protein 2)
- UBE2B (ubiquitin conjugating enzyme E2 B)
- AHNAK (AHNAK nucleoprotein)
- ASH1L (ASH1 like histone lysine methyltransferase)
- STAG2 (STAG2 cohesin complex component)
- ANKRD10 (ankyrin repeat domain 10)
- PDS5B (PDS5 cohesin associated factor B)
- KLHL24 (kelch like family member 24)
